Organism: Homo sapiens
Source: Enrichr library LINCS L1000 Chem Pert
Set type: genes differentially expressed after treatment with a drug or compound
Resource: https://clue.io/

Up-regulated or higher (57):
- ADH5 (alcohol dehydrogenase 5 (class III), chi polypeptide)
- AKR1B1 (aldo-keto reductase family 1 member B)
- AMDHD2 (amidohydrolase domain containing 2)
- AP2S1 (adaptor related protein complex 2 subunit sigma 1)
- APMAP (adipocyte plasma membrane associated protein)
- APOE (apolipoprotein E)
- ARHGAP33 (Rho GTPase activating protein 33)
- ARHGAP35 (Rho GTPase activating protein 35)
- ARID5B (AT-rich interaction domain 5B)
- ATOSB (atos homolog B)
- ATP11A (ATPase phospholipid transporting 11A)
- ATP2B3 (ATPase plasma membrane Ca2+ transporting 3)
- ATXN10 (ataxin 10)
- ATXN2L (ataxin 2 like)
- BAHCC1 (BAH domain and coiled-coil containing 1)
- BCLAF1 (BCL2 associated transcription factor 1)
- CACNG4 (calcium voltage-gated channel auxiliary subunit gamma 4)
- CACNG5 (calcium voltage-gated channel auxiliary subunit gamma 5)
- CALU (calumenin)
- CARMIL1 (capping protein regulator and myosin 1 linker 1)
- CCR9 (C-C motif chemokine receptor 9)
- CD44 (CD44 molecule (IN blood group))
- CLN8 (CLN8 transmembrane ER and ERGIC protein)
- COPZ2 (coat protein complex I subunit zeta 2)
- CUL5 (cullin 5)
- DGCR11 (DiGeorge syndrome critical region gene 11)
- DNAAF2 (dynein axonemal assembly factor 2)
- EN1 (engrailed homeobox 1)
- EPHA3 (EPH receptor A3)
- FAIM (Fas apoptotic inhibitory molecule)
- GPR107 (G protein-coupled receptor 107)
- HEMK1 (HemK methyltransferase 1, mitochondrial release factors N(5)-glutamine)
- HNF4G (hepatocyte nuclear factor 4 gamma)
- HOMER2 (homer scaffold protein 2)
- ITGA6 (integrin subunit alpha 6)
- KCNF1 (potassium voltage-gated channel modifier subfamily F member 1)
- LAP3 (leucine aminopeptidase 3)
- NABP1 (nucleic acid binding protein 1)
- NOS3 (nitric oxide synthase 3)
- NOX4 (NADPH oxidase 4)
- NPM1 (nucleophosmin 1)
- NPM3 (nucleophosmin/nucleoplasmin 3)
- NR1H2 (nuclear receptor subfamily 1 group H member 2)
- NRG1 (neuregulin 1)
- NTRK2 (neurotrophic receptor tyrosine kinase 2)
- PATJ (PATJ crumbs cell polarity complex component)
- PHKB (phosphorylase kinase regulatory subunit beta)
- PPP6R1 (protein phosphatase 6 regulatory subunit 1)
- RASA1 (RAS p21 protein activator 1)
- SMNDC1 (survival motor neuron domain containing 1)
- TCERG1 (transcription elongation regulator 1)
- TGFB2 (transforming growth factor beta 2)
- TMEM164 (transmembrane protein 164)
- UBE2C (ubiquitin conjugating enzyme E2 C)
- UBQLN2 (ubiquilin 2)
- UTP14A (UTP14A small subunit processome component)
- ZNF512B (zinc finger protein 512B)

Down-regulated or lower (21):
H2BC8 GPATCH3 CD47 ASS1 C2CD2 BIRC3 RPN1 CNIH1 DAXX OXCT1 LSR FAM222B MYL9 RNH1 EML3 ASB1 CACNB1 PNOC MELK HROB TFDP1

Gene set: CPC010 A375 6H-cladribine-10.0
